Gene list: ETC-206_SW480
Species: Homo sapiens
Database: Harmonizome dataset Tahoe Therapeutics Tahoe 100M Perturbation Atlas
Description: ETC-206 perturbation in SW480 cell line (Tahoe Therapeutics)
Set type: drug perturbation
Association: gene-drug perturbation associations by differential expression of gene following drug perturbation
Measurement: gene expression by RNA-seq

Increased expression (100):
NKD1, ITPR2, ROBO2, VCL, TNS3, WWOX, INTS6, ROBO1, YAP1, HSP90AA1, SYT1, SNTB1, PTPN14, MAN1A1, DSPP, CDK6, HSPA8, PDLIM5, SEMA3A, NCEH1, LMO7, ZBTB20, TBC1D8, LOC102724023, BMP5,
RAD51B, DST, IMMP2L, MACC1, PCDH9, SMAD3, ADGRL2, PHF14, HDAC4, ARID1B, CDH13, SPATA13, BCAS3, AXIN2, NOTUM, SFPQ, MYCBP2, LRMDA, MAML2, ARHGAP42, NFAT5, EPHB2, TIPARP, RASSF6, ATXN7L1,
BCL2L1, PCLO, ANKRD17, MED13, STK38L, SOX5, FOXP1, DDX5, TSPAN5, SOX4, ARL15, DNAH14, GRIK5, PDE4D, TMEM123, SMOC2, TGFBR2, SYK, MAGI3, KLF12, EIF4B, SORBS2, BICC1, THRAP3, ATRX,
SERINC5, MTAP, FRAS1, PRKACB, WNK1, AHRR, CD46, CEP112, TCF12, ITPRID2, TMEM163, HDAC8, HS3ST5, SMYD3, DIAPH2, HSD17B12, STAU2, EIF4G2, NIPBL, FBXL17, NFE2L2, TOX3, VIL1, EXOC4, MCC

Decreased expression (100):
- GAPDH (glyceraldehyde-3-phosphate dehydrogenase)
- SLC2A3 (solute carrier family 2 member 3)
- PTMA (prothymosin alpha)
- NDRG1 (N-myc downstream regulated 1)
- RPL37A (ribosomal protein L37a)
- RPS27A (ribosomal protein S27a)
- RPL35A (ribosomal protein L35a)
- SERPINE1 (serpin family E member 1)
- RPS6 (ribosomal protein S6)
- TMSB10 (thymosin beta 10)
- ESYT2 (extended synaptotagmin 2)
- GOLGA4 (golgin A4)
- HSP90B1 (heat shock protein 90 beta family member 1)
- HMGA1 (high mobility group AT-hook 1)
- AKAP12 (A-kinase anchoring protein 12)
- FTL (ferritin light chain)
- UBC (ubiquitin C)
- GBE1 (1,4-alpha-glucan branching enzyme 1)
- PKM (pyruvate kinase M1/2)
- FLNB (filamin B)
- RPS19 (ribosomal protein S19)
- RPL23 (ribosomal protein L23)
- POLR2A (RNA polymerase II subunit A)
- VIM (vimentin)
- RPL31 (ribosomal protein L31)
- TPT1 (tumor protein, translationally-controlled 1)
- ANO1 (anoctamin 1)
- HSPA5 (heat shock protein family A (Hsp70) member 5)
- RPL26 (ribosomal protein L26)
- ANXA2 (annexin A2)
- PABPC1 (poly(A) binding protein cytoplasmic 1)
- RPS12 (ribosomal protein S12)
- ITGA6 (integrin subunit alpha 6)
- P4HA1 (prolyl 4-hydroxylase subunit alpha 1)
- CCND1 (cyclin D1)
- TPM4 (tropomyosin 4)
- RPS13 (ribosomal protein S13)
- PHLDA1 (pleckstrin homology like domain family A member 1)
- ZFP36L1 (ZFP36 like 1 zinc finger CCCH-type)
- ERO1A (endoplasmic reticulum oxidoreductase 1 alpha)
- SMC4 (structural maintenance of chromosomes 4)
- ARF4 (ARF GTPase 4)
- RPS25 (ribosomal protein S25)
- P4HB (prolyl 4-hydroxylase subunit beta)
- RPS3 (ribosomal protein S3)
- FNDC3B (fibronectin type III domain containing 3B)
- SQSTM1 (sequestosome 1)
- RPS17 (ribosomal protein S17)
- PPFIBP1 (PPFIB scaffold protein 1)
- RTN4 (reticulon 4)
- ANLN (anillin, actin binding protein)
- MGAT5 (alpha-1,6-mannosylglycoprotein 6-beta-N-acetylglucosaminyltransferase)
- RPL12 (ribosomal protein L12)
- IGFBP3 (insulin like growth factor binding protein 3)
- EMP1 (epithelial membrane protein 1)
- SNX9 (sorting nexin 9)
- RPLP1 (ribosomal protein lateral stalk subunit P1)
- EEF1G (eukaryotic translation elongation factor 1 gamma)
- KRT8 (keratin 8)
- PGK1 (phosphoglycerate kinase 1)
- RPS8 (ribosomal protein S8)
- ASPH (aspartate beta-hydroxylase)
- COG5 (component of oligomeric golgi complex 5)
- SDK1 (sidekick cell adhesion molecule 1)
- ITGB4 (integrin subunit beta 4)
- KMT2E (lysine methyltransferase 2E (inactive))
- CANX (calnexin)
- PDIA3 (protein disulfide isomerase family A member 3)
- DDIT4 (DNA damage inducible transcript 4)
- RPS5 (ribosomal protein S5)
- MT2A (metallothionein 2A)
- FNIP1 (folliculin interacting protein 1)
- RPL28 (ribosomal protein L28)
- TOP2A (DNA topoisomerase II alpha)
- KRT18 (keratin 18)
- S100A10 (S100 calcium binding protein A10)
- RPL11 (ribosomal protein L11)
- PDGFA (platelet derived growth factor subunit A)
- ZNF292 (zinc finger protein 292)
- S100A6 (S100 calcium binding protein A6)
- RBP1 (retinol binding protein 1)
- KDM3A (lysine demethylase 3A)
- AGAP1 (ArfGAP with GTPase domain, ankyrin repeat and PH domain 1)
- MRPS6 (mitochondrial ribosomal protein S6)
- UBA6 (ubiquitin like modifier activating enzyme 6)
- EGR1 (early growth response 1)
- S100A9 (S100 calcium binding protein A9)
- RPS16 (ribosomal protein S16)
- RPL35 (ribosomal protein L35)
- GNPDA1 (glucosamine-6-phosphate deaminase 1)
- NSMF (NMDA receptor synaptonuclear signaling and neuronal migration factor)
- EZR (ezrin)
- EEF2 (eukaryotic translation elongation factor 2)
- SRPK2 (SRSF protein kinase 2)
- FTH1 (ferritin heavy chain 1)
- TUBB4B (tubulin beta 4B class IVb)
- BHLHE40 (basic helix-loop-helix family member e40)
- RPL7A (ribosomal protein L7a)
- RPLP2 (ribosomal protein lateral stalk subunit P2)
- JUN (Jun proto-oncogene, AP-1 transcription factor subunit)
